Organism: Homo sapiens
Source: Enrichr library Table Mining of CRISPR Studies
Set type: hits from tables of published CRISPR screens

Genes (14):
- ASPM (assembly factor for spindle microtubules)
- ATM (ATM serine/threonine kinase)
- BRCA1 (BRCA1 DNA repair associated)
- BRCA2 (BRCA2 DNA repair associated)
- CD82 (CD82 molecule)
- CTCFL (CCCTC-binding factor like)
- HPRT1 (hypoxanthine phosphoribosyltransferase 1)
- MUC2 (mucin 2, oligomeric mucus/gel-forming)
- NBN (nibrin)
- PEG3 (paternally expressed 3)
- PKD1 (polycystin 1, transient receptor potential channel interacting)
- PTEN (phosphatase and tensin homolog)
- RASA4 (RAS p21 protein activator 4)
- TERT (telomerase reverse transcriptase)

Gene list: Tar clusters cloning chromosomal isolated, PMC6586605 (Table1)
Study: PMC6586605
